# PXMP4

Organism: Homo sapiens
Source: Harmonizome dataset CM4AI KOLF21J CRISPRi Gene Perturbation Atlas
Set type: gene perturbation
Association: gene-gene perturbation associations by differential expression of gene A following perturbation of gene B
Measurement: gene expression by RNA-seq

peroxisomal membrane protein 4, 24kDa.  (NCBI Entrez Gene Database, 11264)

Increased expression (242):
FNDC9, TMPRSS3, THRSP, SLC39A5, SSTR1, IER5L, PRDM6, TUBA4B, ZFP92, DYNAP, MYH13, PDE7B, PLCZ1, PAX2, CDSN, DNAAF6, DRC1, ERVV-2, MISP, SLC22A9, PCDHGB1, FAM3D, SKOR1, CDH5, TNFSF15,
SLC5A7, PNMA5, VWA5B2, HORMAD1, PI16, EPPIN, NDST4, UGT1A8, UGT1A7, FABP1, CD14, SLC22A13, MSC, TNFRSF4, GNAT2, RAX, TNS4, MOGAT2, CRYGN, GYS2, PRDM8, F7, MYOM2, SLC15A4, ARHGAP36,
CEP295NL, B3GNT8, LRG1, RSPO1, RSPO3, SHCBP1L, FAM9B, UCN, ADAMTSL4-AS2, PROX2, CYLC1, ASB4, SRPK3, GRAP, OR51M1, GATA4, SPMIP10, CSAG3, HTRA4, ZG16, GREP1, GLYATL1B, CBY2, KASH5, DIPK2B,
DNAAF8, DERPC, CES4A, MCHR1, WNT9B, LRRC70, PCDHA2, SLC35D2, CAPN14, LIPJ, PHF24, TBX20, CFHR5, RNF17, CST11, VIT, ITK, SAMD15, KCNT1, GLP2R, MYH15, DNASE2B, GOLGA7B, C10orf67, OR8D4,
GAST, AGTR1, FGF6, EDN2, FOSB, NPFFR2, CD5L, SLC6A12, TMIGD3, PSKH2, SUN3, ACKR1, ACKR2, WNT7A, NUTM2B, MS4A7, KLHL10, RNASE13, HAMP, SYNGR4, GP2, CSTA, MYF5, PSG3, LRRC46,
KLHL6, ITGBL1, VNN2, CLRN2, ZNF366, CXCR2, LHX2, RHOT2, MLC1, CHAT, TRPM1, SVOP, CD22, CLEC18B, HLA-DQA1, MMRN1, UTS2R, TBX1, IRX4, PHAX, CLEC2A, SRD5A2, MGP, KLK2, TG,
FCAR, CATIP, SERPINB4, B4GALNT1, ZPLD1, PF4V1, SERPINB2, RNF148, CHIT1, IL37, GOLGA8N, OR6B1, NDUFA13, H4C11, TOP2B, TRIM71, NPY1R, CALCOCO1, RPL3, LZTS2, OSBP, PSMA3, SF3B6, RAB9B, ALCAM,
EMILIN3, UVRAG, CIAO2B, HEATR5B, ARAP2, KDELR1, POTEJ, LMOD1, CYBA, TPRN, MSRA, SASS6, ZNF396, ADGRE3, HLF, PCBD1, PNPLA7, BTAF1, SLC35D1, KIN, DTD2, SCFD1, ZNF266, DYNLL2, FSBP,
TOX, TXNL1, EXOSC8, ZNF333, RALA, CLIC6, TJP1, DESI1, GBA3, LARP4B, GAD2, ALDOA, DHX58, LSS, SULT4A1, SLC33A1, SLBP, GAPDH, STX2, CDK2AP2, DNAJC10, KRT18, LRRC42, LRRK1, NR2F6,
CNKSR1, RAB21, COLQ, FAM216A, LRRC66, UCHL5, ANXA2, IQGAP2, LPAR1, HEYL, DDX3X, KREMEN1, RGPD5, VSTM2A, ZFP57, MLANA, TEAD3

Decreased expression (103):
FXYD2 RDH16 IL11RA AMDHD1 TNC SHISA3 ARGFX TRPM2 CIROZ CFAP43 RMND5B PRSS21 SPAG6 OR52A5 SFXN3 CCDC149 B3GALT2 RGPD6 HRH4 TMPRSS11A TMPRSS11D KCNK9 CCER2 PCDHGA9 OR2T8
KCNF1 RTL5 SLC35C1 SEL1L2 C17orf113 KLF4 MYADML2 KLF1 DLK1 LMOD3 PKHD1L1 ANO3 CIMAP1D ZFP69 USP39 ZNF14 KLK1 EIF4EBP2 GPR82 STAT1 CLIP2 ATF5 OTULINL SIRT3 MPZ
DLGAP2 FAM219B ITFG1 GBA2 BBS5 ABTB1 ASB14 EIF5B SLC5A12 NUAK2 SYCE2 SETDB2 PEA15 IFI16 RNF180 IQCC ITLN2 MAP2K4 ZNF841 LYG1 KCNA3 PYGO2 LDLRAD2 TRDN USP50
NAGS FAM178B SH3BP5L DUSP4 USP19 PCBP3 MYBL1 CTSA CFAP144 SPOCK3 OTUD3 TMEM245 PTN PRH1 LONP2 BCAM RRM2B GTPBP1 ADGRB3 CRABP2 GDE1 SUSD3 FAM222B USP46 BCKDK
SSTR2 PABPC4L TEX10
